Organism: Homo sapiens
Source: Harmonizome dataset CMAP Signatures of Differentially Expressed Genes for Small Molecules
Set type: small molecule perturbation
Association: gene-small molecule associations by differential expression of gene following small molecule perturbation
Measurement: gene expression by microarray

Increased expression (96):
AAK1 ADAM12 ALPG AP4M1 APBA1 ATXN2L AXIN1 CD248 CIRSR CLBA1 CLIC4 CNMD CNTFR COX5B CRCP CTTN CYP2A6 DGCR2 DHX34 DLG3 DLK2 DNAJB12 DPY19L1 EEF1D EIF5A
ERN2 ETV1 FAM153A FCN2 FRAS1 GABRR2 GOLGA2 GPR27 HABP4 HLA-G HNRNPA3 HTR4 IKZF1 KCNAB2 KIR2DS1 L3MBTL1 LMNA MAGED2 MEFV METTL22 MIIP MIR9-1HG MOB3B MPPED1 MYL10
MYL4 NOP14-AS1 NPPA NUDT2 PDCD1 PHLDB1 PLIN2 POGZ POU2F2 PRAMEF11 PRRG2 PRX PTN RAB29 RAB2A RMND5B RPL14 RPL27A RPLP2 RPS11 RRP1B SCAPER SCNN1A SEMA4A SEMA6A
SIGLEC6 SOX4 SPDEF SPINK4 SPRR1A ST20 ST7 TAC3 TAF6L TCF3 TCP10L TMEM63A TRAF3 TSPAN9 UBQLN4 VIPR2 WAS ZBTB40 ZC3H7B ZIM2 ZNF747

Decreased expression (99):
- ABL1 (ABL proto-oncogene 1, non-receptor tyrosine kinase)
- ACBD3 (acyl-CoA binding domain containing 3)
- AGAP1 (ArfGAP with GTPase domain, ankyrin repeat and PH domain 1)
- AGO2 (argonaute RISC catalytic component 2)
- AMMECR1 (AMMECR nuclear protein 1)
- AMOTL2 (angiomotin like 2)
- APIP (APAF1 interacting protein)
- ARHGAP12 (Rho GTPase activating protein 12)
- ARHGEF5 (Rho guanine nucleotide exchange factor 5)
- C11orf68 (chromosome 11 open reading frame 68)
- CA2 (carbonic anhydrase 2)
- CCDC59 (coiled-coil domain containing 59)
- CD320 (CD320 molecule)
- CDC23 (cell division cycle 23)
- CDC73 (cell division cycle 73)
- CDK5RAP3 (CDK5 regulatory subunit associated protein 3)
- CDT1 (chromatin licensing and DNA replication factor 1)
- CEP85 (centrosomal protein 85)
- CIAO3 (cytosolic iron-sulfur assembly component 3)
- CISH (cytokine inducible SH2 containing protein)
- COPS5 (COP9 signalosome subunit 5)
- COQ8A (coenzyme Q8A)
- CPSF7 (cleavage and polyadenylation specific factor 7)
- CRBN (cereblon)
- CRNKL1 (crooked neck pre-mRNA splicing factor 1)
- CTAGE9 (CTAGE family member 9)
- CWF19L1 (CWF19 like cell cycle control factor 1)
- DCPS (decapping enzyme, scavenger)
- DDA1 (DET1 and DDB1 associated 1)
- DEK (DEK proto-oncogene)
- DENR (density regulated re-initiation and release factor)
- DHX38 (DEAH-box helicase 38)
- EDC3 (enhancer of mRNA decapping 3)
- FAH (fumarylacetoacetate hydrolase)
- FASTKD1 (FASTK mitochondrial RNA regulator 1)
- FCHO1 (FCH and mu domain containing endocytic adaptor 1)
- FKBPL (FKBP prolyl isomerase like)
- GATAD2A (GATA zinc finger domain containing 2A)
- GBA1LP (glucosylceramidase beta 1 like, pseudogene)
- GOLPH3 (golgi phosphoprotein 3)
- GOLT1B (golgi transport 1B)
- GRAMD4 (GRAM domain containing 4)
- GTF2H3 (general transcription factor IIH subunit 3)
- H3C8 (H3 clustered histone 8)
- H4C11 (H4 clustered histone 11)
- IRX5 (iroquois homeobox 5)
- JOSD1 (Josephin domain containing 1)
- KIF4A (kinesin family member 4A)
- LANCL2 (LanC like glutathione S-transferase 2)
- LBR (lamin B receptor)
- LRFN4 (leucine rich repeat and fibronectin type III domain containing 4)
- LRIF1 (ligand dependent nuclear receptor interacting factor 1)
- LTBP3 (latent transforming growth factor beta binding protein 3)
- MANBA (mannosidase beta)
- MCUB (mitochondrial calcium uniporter dominant negative subunit beta)
- MTERF3 (mitochondrial transcription termination factor 3)
- MYO9A (myosin IXA)
- NIP7 (nucleolar pre-rRNA processing protein NIP7)
- NRSN2 (neurensin 2)
- OXCT1 (3-oxoacid CoA-transferase 1)
- PCSK7 (proprotein convertase subtilisin/kexin type 7)
- PEX13 (peroxisomal biogenesis factor 13)
- PGS1 (phosphatidylglycerophosphate synthase 1)
- PHLDA2 (pleckstrin homology like domain family A member 2)
- PLEKHO2 (pleckstrin homology domain containing O2)
- PPP1R8 (protein phosphatase 1 regulatory subunit 8)
- PRELID3B (PRELI domain containing 3B)
- PRR15L (proline rich 15 like)
- RAB32 (RAB32, member RAS oncogene family)
- RAP1A (RAP1A, member of RAS oncogene family)
- RBM14 (RNA binding motif protein 14)
- REEP4 (receptor accessory protein 4)
- RIOK2 (RIO kinase 2)
- RNF220 (ring finger protein 220)
- RPAP1 (RNA polymerase II associated protein 1)
- RPAP3 (RNA polymerase II associated protein 3)
- RRP1 (ribosomal RNA processing 1)
- SEH1L (SEH1 like nucleoporin)
- SELENBP1 (selenium binding protein 1)
- SF3A2 (splicing factor 3a subunit 2)
- SLC67A1 (solute carrier family 67 member 1)
- SLC9A1 (solute carrier family 9 member A1)
- SMYD5 (SMYD family member 5)
- SNX17 (sorting nexin 17)
- SPG7 (SPG7 matrix AAA peptidase subunit, paraplegin)
- ST3GAL1 (ST3 beta-galactoside alpha-2,3-sialyltransferase 1)
- TGFBRAP1 (transforming growth factor beta receptor associated protein 1)
- TINF2 (TERF1 interacting nuclear factor 2)
- TM7SF2 (transmembrane 7 superfamily member 2)
- TMEM160 (transmembrane protein 160)
- TOE1 (target of EGR1, exonuclease)
- TPCN1 (two pore segment channel 1)
- UBP1 (upstream binding protein 1)
- UBQLN2 (ubiquilin 2)
- UFM1 (ubiquitin fold modifier 1)
- WDR13 (WD repeat domain 13)
- WDR46 (WD repeat domain 46)
- YBX2 (Y-box binding protein 2)
- ZBTB24 (zinc finger and BTB domain containing 24)

Gene list: verapamil-161
